Gene set: Fenofibrate-215 mg/kg in Corn Oil-Rat-Liver-5d
Species: Rattus norvegicus
Database: Enrichr library DrugMatrix
Set type: genes differentially expressed in rat or human cells and tissues after a compound
Resource: https://ntp.niehs.nih.gov/drugmatrix/

Up-regulated or higher (300):
SULT1C1, Atp5f1a, Vdac2, Myo5b, Sorbs1, Cpt1b, Crot, Slc25a20, Pgam1, Churc1, Psmb3, Psmb7, Tprg1l, Acaa2, Pex11a, Mrpl17, Cops9, Sod1, Ndufb7, Pxmp4, Fbxo9, RGD1565157, Alas1, Bckdhb, Rdh16,
Tbca, Cyp2a2, Ephx2, Sult1e1, Mfn2, Rpl10, Mgst1, Aldh3a2, LOC366772, Bbs2, Atp5pb, Crat, Grpel1, Bsg, Psmd2, Slc22a18, Rps15, Coa5, CES5, Araf, Cela1, Atp5po, Ndufb11, Ehhadh, Mlycd,
Cidea, Etfb, Psma4, Exosc5, Psma2, Coq7, Chkb, Pfkfb1, Acsl1, Mcrip2, Tm4sf4, Adtrp, Enpp2, Pdk4, Ctsd, Cacna2d3, Snx3, Cox14, RGD1561181, Hpgd, Timm10, Sert1, Guk1, Akr1a1, Park7,
Nme2, Gsr, Psmb2, Eci3, Rnase4, Ndufa5, Pfdn2, Rps6, G6pc1, Bzw1, Dhrs1, Immt, Cideb, Mst1, Tomm22, Cstb, Gpat4, Popdc2, Cox7b, Pccb, Uqcrh, Pxmp2, Hectd1, Acox1, Atp5mc1,
Atp2b1, Ndufb5, Rpl23, Phb2, Fcgrt, Pgrmc2, Lamp1, Cd36, Mrps35, Psma1, Slc16a1, Hspa8, Ppcs, Vps29, Nlgn2, Tnfrsf9, Gys2, Tfam, Chchd6, Fmo5, Amacr, Me1, Urah, Prelid1, Cyp2j3,
Timm10b, Bach1, Orm1, Rps8, Cct5, Drd4, Ciao2b, Cox5a, Exosc4, Grhpr, Lrpprc, Retsat, Rpl18, Pnpla2, Vdac3, Hadhb, Tmem14c, Pex19, Fth1, Ran, Rpl39, Psma5, Fbxo21, Acadm, Ccs,
Mrps25, Prdx1, Ndufs7, Fbp1, Acsl4, Acbd6, Ldhal1, Nipsnap1, Icam1, Cycs, Hspe1, Tgoln2, Slc27a2, Hacl1, Zfp36l2, Micos10, Sar1b, Slc4a4, Smad5, Cmbl, Timm13, Glod5, Elovl6, Herpud1, Mrpl30,
Stard10, Bcap31, Atp5mc3, Ube2b, Hsd17b12, Serpina3c, Txnip, Acadvl, Mrfap1, Snw1, LOC679725, LOC364802, Mrpl18, Cpt1a, Adh1c, Slc38a4, Rab5if, Hadh, Timm17a, Csad, Sdhb, Lamp2, Glul, Npm1, Fh,
Stradb, Slc25a30, Ndufa3, Hcfc1r1, Vnn1, Rexo2, Adh4, Pabir1, Fabp1, Rpl32, Rpl29, Kgd4, Ucp3, Adora3, Gc, Acsl3, Arpin, Mrpl41, Tcp1, C5h1orf50, Gnmt, Rps10, C1qbp, Nap1l1, Rps17,
Cisd3, Timm23, Pecr, Ddx6, Eif3g, Ndufb8, Apeh, Dhdds, Taldo1, Enc1, Nr0b2, Psmc1, Dhrs7, Tmbim6, Fabp7, Rpl10a, Tpt1, Rps3a, Atp5f1c, Eif3h, Ndufb10, Nudt7, Serpina3n, Lyplal1, HSD3B,
Farsb, Timm21, Tacr1, Aqp7, Slc39a4, Pbld1, Mrps16, Gstt3, Ldha, Aig1, Copz1, Gtf2b, Clu, Cr1l, Dynll2, Acaa1b, Tmem11, Sdhd, Tmem205, Acat1, Trappc6a, Lactb2, Decr1, Pts, Ndufs2,
UGT1A6, Degs1, Bri3, Hsd17b2, Psma6, Cpt2, Apoo, G0s2, Hprt1, Alb, Atp5f1d, Btf3, Galnt2, Psmd6, Ybx1, Wdr83os, Fcf1, Vmp1, Cisd1, Commd5, Fgb, Proc, Abcd3, Plpp3, Hnrnpk

Down-regulated or lower (300):
A2m, Aadac, Abca8a, Abcb11, Abcc6, Abi1, Acads, Acly, Acp2, Acy1, Adprs, Akr1c14, Akr1d1, Akr7a3, Alas2, Alcam, Aldh6a1, Anapc11, Ankrd13c, Anxa1, Apcs, Apoa1, Apoa2, Apoa5, Apoc1,
Apoe, Arap1, Arhgef19, Asgr2, Asic3, Avpr1a, Azgp1, Baat, Bkgd, Bmal1, C10h5orf15, C1qc, C2, C3, C4bpa, C4bpb, C9, Canx, Carhsp1, Cavin3, Ccdc126, Ccdc47, Ccl6, Cd14, Cd1d1,
Cd302, Cd74, Cdc50a, Cdh1, Cdo1, Cept1, Ces1c, Cfi, Chka, Clpx, Cmpk1, Comt, Cp, Cpb2, Creg1, Creld2, Csrp1, Cth, Ctsh, Cxcl1, Cxcl12, Cyb5a, Cyp1a2, Cyp2c11, Cyp2c22,
Cyp2c6, Cyp2e1, Cyp2f4, Cyp3a18, Cyp3a23-3a1, Cyp4f6, Cyp7a1, Dab2ip, Dcxr, Ddc, Ddhd1, Dgat2, Dhtkd1, Diaph1, Dio1, Dmgdh, Uox, Dpyd, Dpys, Dstn, Eef1b2, Eif5, Emc3, Enpp3, Ephx1,
Fabp2, Fads2, Fahd2a, Fasn, Fbxw5, Fcna, Fetub, Fkbp11, Fndc3a, Ftcd, Gamt, Gbe1, Gck, Gclc, Gclm, Gdi2, Ghdc, Gnpnat1, Gsta2, Gstm1, Gsta3, Gucy1b2, Haao, Hal, Hao2, Hmga2,
Hnrnpm, Hp, Hrg, Hsd17b10, Hsd17b6, Hspa5, Hspb8, Ier2, Igfbp3, Inhbe, Insig2, Irf1, Isca2, Itih3, Itih4, Ivd, Katnbl1, Khk, Pnp, Kmo, Laptm4b, Lcat, Lipc, LOC120101643, LOC685548,
Lsr, Mal2, Maob, Map2k5, Mgat1, Mgat4b, Mif, Mpc1, Mpnd, Mrps5, Msmo1, Mtarc2, Mxd4, Myh9, Napa, Nfe2l2, Nfib, Ninj1, Notch2, Npc2, Nptxr, Nrep, Nsdhl, Nt5e, Nudt4,
Oas1k, Osbpl9, Osgin1, Otc, P4hb, Pah, Papss2, Pck1, Pdia3, Pdia4, Pdia5, Pemt, Perp, Pfdn5, Pgap6, Pgrmc1, Pigr, Pitpnb, Pklr, Plaat3, Plac8, Plbd2, Pmvk, Pnrc1, Pon1,
Pon2, Ppa1, Ppp1r3c, Prdx4, Prg2, Prodh1, Prodh2, Psmb10, Rab29, Rab38, Rarres2, Rbm8a, Rbp1, Rcbtb2, Rcl1, Rdh11, Reln, RGD1309362, RGD1565889, Rida, Rnf10, Rpsa, RT1-Da, S100a9, Sc5d,
Scarb1, Sccpdh, Scp2, Sdf2l1, Selenof, Selenop, Selenow, Serf2, Serpina10, Serpina11, Serpina3m, Serpind1, Serping1, Serpini2, Shmt2, Sigmar1, Slc10a1, Slc19a2, Slc22a1, Slc25a10, Slc38a3, Slc39a8, Slc66a2, Slco1a1, Slco2b1,
Slpi, Snrnp25, Sparc, Spp2, Srd5a1, Srsf5, St3gal6, Stac3, Stbd1, Sub1, Sult2a1, Swi5, Sypl1, Tagln2, Tars1, Tent2, Tfrc, Tln2, Tm9sf2, Tmcc2, Tmed2, Tmed7, Tmed9, Tmem176a, Tmem256,
Tmpo, Tram1, Tsku, Tst, Tubb4b, Txn1, Tyrobp, Uba2, Ubl3, Ugdh, Ugp2, Ugt2b15, Uqcrc2, Uso1, Vamp4, Vegfa, Vkorc1, Vtn, Wbp1l, Wfdc2, Xpo7, Yipf1, Zfand6, Zfp36l1
